Organism: Homo sapiens
Source: Harmonizome dataset Carcinogenome Chemical Perturbation Carcinogenicity Signatures
Set type: small molecule perturbation
Association: gene-small molecule perturbation associations by differential expression of gene following small molecule perturbation
Measurement: gene expression by L1000 assay

Increased expression (89):
SQOR ABCC5 PRKCD TBPL1 NR1H2 PLS1 MINDY1 CBR3 PPARG NOTCH1 INPP4B EZH2 TESK1 SACM1L GPER1 NSDHL MCM3 ADGRE5 ALDOC NUDT9 EVL ZDHHC6 TSKU SLC75A1 MEST
GFOD1 ABHD4 PSMB8 ANKRD10 KLHL9 FASTKD5 SSBP2 NNT PMM2 TIMM22 EPN2 CASP3 CEBPZ GCLC STK25 BAD SATB1 PCBD1 COL11A1 FBXO3 SPTAN1 DIPK1A DUSP14 AMDHD2 HMOX1
SLC25A44 FAM193B CRTAM JADE2 CPSF4 SPAG7 GATA2 UBE3C CCS WDR7 CENPX MAN2B1 FARP2 PRRG4 COMMD3 CTSL PDZRN4 CCNF CTSW HMG20B FN3KRP DHPS MACIR CLPX ZDHHC18
POP5 FCER1G GSTA4 COXFA4L2 SRC MAP3K4 BLVRB MFHAS1 ECI1 NUPR1 MAP3K6 MCOLN1 PGRMC1 ZNF589

Decreased expression (103):
CD320 GNAS NT5DC2 LDHD ABL1 CIRBP DSG2 TRIB3 IARS2 SMNDC1 NGRN HACD3 CCDC86 RPIA CCNB2 SPAG4 LSM6 HEATR1 SCAND1 GRWD1 MTFR1 WASHC4 TM9SF2 ERBB2 DNAJC15
PECR ZMIZ1 ACAA1 PSMG1 ZW10 TOMM34 KIF14 QTRT2 SLC29A2 PRPF4 PPP2R3C FAIM MYBL2 UBE4A SNCA SMYD5 CAB39 RBKS MAP4K4 PDE8A RNASE7 CLTCL1 AURKB CDPF1 SCG5
HAT1 SERPINI2 GSTZ1 GOLT1B LRRC41 RAB21 LARP6 CHEK1 BZW2 TM9SF3 TCFL5 AZGP1 UBE2C POLR2I PCNP EIF5 TIMM9 KLK1 MNAT1 ELAC2 PRCP DYNLT3 RAB11FIP5 ADD3 TRAIP
ASCC1 KRABD4 CPVL MRPS15 DNAAF5 MRPS16 MTR SUPV3L1 SRRD AHCY FOXRED2 SIK2 RPN2 C2CD2 GID4 STT3A RNF25 ACTMAP CORT TMEM209 MIS18A TG PEDS1 HLA-DMA FAU
KLHL7 RPL26L1 ASB9

Gene list: CRCGN011_HEPG2_24H:P02
dehydroepiandrosterone 20.0 um perturbation at 24 h in HEPG2 (Carcinogenome)
